# GNB4

Organism: Homo sapiens
Source: Harmonizome dataset LINCS L1000 CMAP CRISPR Knockout Consensus Signatures
Set type: gene perturbation
Association: gene-gene associations by differential expression of gene A following perturbation of gene B
Measurement: gene expression by L1000 assay

guanine nucleotide binding protein (G protein), beta polypeptide 4. Heterotrimeric guanine nucleotide-binding proteins (G proteins), which integrate signals between receptors and effector proteins, are composed of an alpha, a beta, and a gamma subunit. These subunits are encoded by families of related genes. This gene encodes a beta subunit. Beta subunits are important regulators of alpha subunits, as well as of certain signal transduction receptors and effectors. [provided by RefSeq, Jul 2008] (NCBI Entrez Gene Database, 59345)

Increased expression (250):
CRIP1, PUF60, SOX9, LSM5, ARID4A, PLK1, YTHDF1, MGP, SLC4A4, POSTN, PPA1, EPCAM, PCK1, HNMT, BLTP2, E2F2, C8orf33, EIF2S3, IFI6, CST6, GRB7, DIRAS3, ARL4A, ACTA2, ASRGL1,
HAT1, MCAM, PLAAT3, EEF1D, RBM3, FGFR1, CYP1B1, CLDN3, UCHL1, AGR2, NUSAP1, TOX3, PRPF4, TNFSF10, CRIP2, NME4, H2AC8, TMEM100, ID4, PSMB8, H2BC5, PDZK1, CA2, MALL, ATP5MC2,
SLC26A3, PROM1, TXN, ST14, SLC3A1, SNHG32, REG3A, AK4, FZD5, LGALS1, SIGLEC15, DNALI1, ADIRF, AQP1, TBL1XR1, RPA3, SMAD6, RGS10, CD1E, RNASE1, EMX2, PSMA7, CYC1, YWHAB, RPL36,
DKK1, CHEK1, SLC44A4, KIF20A, CYBB, COL4A3, KLK6, ALCAM, SERPINA3, IQCK, EGLN3, IMPA2, GALNT6, RAB11FIP1, NNMT, TOM1L1, DSTN, AQP4, NEDD9, GRB14, ATP5MC3, ESD, CCNB1IP1, EIF4EBP1, FOLR1,
SAP30, SSR3, IMPDH2, HTATIP2, UFM1, CD1B, TIMP4, TCIM, ANXA2P2, CXCL14, SCRG1, BST2, METTL5, PWP1, IGFBP5, GAL, SNRPG, TPK1, KRT20, GRIA2, TMEM14B, GLUD1, BCAT1, GSTO1, NRCAM,
DHDDS, ACE2, CASP2, KRT7, HEY2, SLCO2A1, PCGF2, TFEC, CHMP6, MRPL19, OLA1, NUTF2, SDHAF3, SPARCL1, FKBP5, COL3A1, HOXB7, RXYLT1, CSTB, DDIT4, CPPED1, SPC25, NDUFAB1, MRPS33, NFIB,
NPR3, KCNN4, TRAPPC2L, SPAG16, POLR1D, CDC42, DMAC2L, NOTCH3, TNC, ATP6V1G1, NEK3, BHLHE41, CR2, BOP1, PLS1, DHRS11, ID3, SMARCA1, LCMT1, RRAGC, CCDC198, AGA, NUBPL, POLR2D, GTF2H5,
USH1C, HS3ST1, SLC35F2, CST3, SLC16A4, GGCT, THEM6, LY86, GPAA1, PSPH, ELAPOR1, LY75, PBLD, GTF3A, CRYL1, CALML4, PLA1A, LIMS1, FXYD2, UGT2A3, TM4SF1, SLC17A3, SLC1A1, AMACR, MYH11,
CHCHD2, RAB25, MDK, RWDD1, CTSH, MSX1, PLXND1, LSM1, CRK, CCK, LSM2, MED28, MRPS16, CD59, JPT1, MOB4, MCUR1, TSEN2, SLC25A46, NMT2, ARL6IP1, ANXA5, MAOB, MRPL40, ATP5PD,
SSBP1, LSM8, CMC2, ZNF124, UBE2I, BAG3, NFU1, TMC5, MARCKSL1, SLC25A5, SMAD2, RBMS1, RPS5, LASP1, SLC17A1, TOR3A, COX7A1, CYB5A, SRI, ALDH2, COMMD9, HSD11B1, EZR, TNFRSF12A, FAM107A

Decreased expression (249):
STK10, RTN2, SFRP1, MAGEA3, DIPK1A, GZMA, GZMK, PEG3, TMEM158, GAS1, TCN1, NELL2, CCL5, S100P, LCN2, TIMP3, HSPA2, ATP2A2, CD8A, CXCL9, JCHAIN, GBP1, MAGEA12, NID2, EHD3,
STK26, CX3CR1, LAMB1, GZMB, SNAI2, CLEC2B, PRF1, CAPRIN2, SLC2A1, PLAT, ROBO1, POU2AF1, COL16A1, GZMH, IL2RB, SLC2A3, MOXD1, VAMP1, MYH10, PLEKHM1, KRT13, TSPAN13, VCL, COL4A5, LTBP1,
SERPINB2, AEBP1, PBX3, PIK3CD, GULP1, SDC1, SPON2, SVIL, CXCL10, NKG7, ECM1, PPP2R5E, FBLN1, SEMA3C, ITGA4, XIC, DDIT3, BLNK, LEF1, SYNE1, MAF, IRF1, PFKM, MFAP4, MICALL1,
CXCL12, KLRK1, PLS3, GCH1, TMEM45A, WIPF1, MEIS2, HERC1, CEL, PDGFRA, DCN, CELF2, ITGAM, CRELD2, XPO7, HSPA6, LYPD3, ST6GAL1, NCOA1, CXCL1, F12, ADAM23, NPTN, CCL4, TASOR2,
KRT15, MAPKBP1, PLXNB2, XCL1, RBFOX2, BEX3, MBL2, TYMP, ADARB1, VNN1, SERPINE2, NEFM, PRNP, SRPX, MLF2, CHST15, CASP10, BACH2, WNK1, S100A9, RAI14, ARHGAP25, GREM1, ITSN2, NID1,
CD9, SAMD4A, PLXNA1, RNF144A, TTN, COL6A2, UBE3B, LPIN1, IGF2BP3, GPATCH8, YPEL5, AKR1B10, ZMIZ1, TLN1, S100A8, FOXN3, ZSWIM8, STAM, FBXL7, HYOU1, RECK, ASAP2, KRT6A, SERPINF1, ENTPD4,
TGFBR3, IRS2, TUG1, WARS1, MN1, PDZD2, LYST, MAN1A2, ZEB2, IL32, TNNI2, LGALS3BP, ARHGAP45, FOSL2, CYP4B1, SOD2, ACADVL, BEX1, PALLD, TWIST1, ENO2, HLA-DPA1, EIF4G3, THBS2, TLE4,
SLC24A3, OLFML2A, SNCA, CCL20, GNLY, ZFPM2, DENND2B, SLCO4A1, AREL1, FXYD1, LCP2, USO1, PXDN, SIK1, ODC1, LUM, ABHD17A, NCOR1, KCNAB2, WASF1, KLF5, STAT1, MINPP1, CD27, GPNMB,
PLXNC1, ALDH3A2, FGG, HSD17B6, HHEX, WDR26, ADGRG6, IFFO1, FBXO34, SHB, BNC2, CILP, IL2RG, FAM3C, PIEZO1, STK38, CD164, SMC6, FGA, SELENBP1, AHSP, COLEC12, KLRG1, SNHG14, SPRR3,
KDM6B, CST7, LTBP4, NUP50, KTN1, SYNE3, RAD51AP1, MBNL2, BLVRB, EHBP1, RRP12, PIM1, RIMS3, SLC16A2, GALNT14, MYL4, IL24, NOTCH2, CHST12, RRBP1, CTSK, MBOAT2, KCNJ2, MOSPD1

Link: https://ncbi.nlm.nih.gov/gene/59345
